Organism: Homo sapiens
Source: CM4AI KOLF21J CRISPRi Gene Perturbation Atlas, Harmonizome

Up-regulated genes (222):
A3GALT2, ABCG5, ACER1, ACKR4, ACSM5, ADAM7, ADIG, ALDH8A1, ALG1, ALPK2, ALX4, AMIGO3, AMPD1, ANP32E, ANXA13, APOA2, APOC2, ASCL2, ASTL, ATP6V0D2, BHLHA9, BIRC3, BNC1, C11orf96, C20orf204,
C22orf42, C3orf85, C5orf46, C9orf50, CA1, CARD9, CATIP, CATSPER3, CATSPERH, CCDC116, CCDC170, CCL24, CCND2, CDC25C, CEACAM20, CEACAM8, CEMP1, CERKL, CFAP299, CFAP45, CGB2, CHI3L1, CHIT1, CHRDL2, CIMIP7,
CIROZ, CLCN1, CLDN14, CLEC1A, CLPS, CMPK2, CNTN6, CPA2, CPN2, CPSF4L, CSNK2A2IP, CSTPP1, CTRB1, CX3CL1, CYB5B, CYP2W1, DBX2, DDIT4, DGKB, DNAAF8, EEF2, EIF4A3, FAM153A, FCMR, FGFBP1,
FKRP, GABPB2, GC, GCM1, GCOM1, GDF9, GGT5, GPR85, GYS2, H1-8, H2BK1, H3C3, HLA-DQB2, IGIP, IL1B, INHBB, INHBC, IRGM, ISM2, KASH5, KCNIP3, KCNK15, LAMTOR3, LGALS4, LMO1,
LPA, LRRC15, LURAP1L, LYPD5, LYZ, MAGEB16, MMGT1, MMP20, MORN5, MRGPRX3, MS4A15, MT3, MUC20, MYEOV, MYO1A, NAT16, NCOA3, NDUFA12, NEU4, NEXN, NGB, NLRP10, NLRP14, NLRP9, NOD2,
NPFF, NPPA, NR1H4, NR4A3, NUPR1, NXPH3, NXPH4, OCM, OIT3, OR10A2, OR11G2, OR52I2, OVGP1, PABPC1L2B, PAX3, PCDHA3, PCDHA6, PDIA2, PEX3, PHF24, PIWIL1, PKLR, PLEKHA6, POLM, POU4F3,
PPM1L, PRH2, PRPF40B, PRSS50, PRTN3, PSG9, PTGER2, PTGS2, PTK2B, RABL6, RAET1G, RALGDS, RBM24, RGPD3, RHCG, RO60, RSPH4A, S100A11, SAA1, SELP, SEPTIN14, SERF2, SET, SFTPC, SH2D1B,
SHISA8, SHROOM4, SLC25A31, SLC30A4, SLC37A2, SLC6A6, SLC9A2, SLFN12L, SLFN14, SMIM19, SMIM22, SMYD1, SNRPD3, SOSTDC1, SOX14, SPATA31H1, SPATA46, SPRY3, SRP54, ST8SIA4, STRC, TACSTD2, TAS2R13, TBX3, TCF23,
TCN1, TECRL, TEX26, TFF2, TGM1, THRSP, TKTL1, TMEM121, TMEM190, TNK2, TNPO1, TNS1, TOMM20L, TREX2, TRIM25, TRPM1, TSHZ1, UBE2U, UBXN10, UMOD, ZFAND6, ZNF750

Silenced gene: ZNF506
